Organism: Homo sapiens
Source: Enrichr library L1000 Kinase and GPCR Perturbations
Set type: genes differentially expressed after knockdown, knockout, mutation or overexpression of the named gene
Resource: https://clue.io/

Up-regulated or higher (300):
ACR, LPAR4, PAX4, SLC4A1AP, ESPN, PRKY, ZNF200, SPATA1, KLHL25, HES2, CCDC198, ZNF688, DNAJC15, MINAR1, HARS2, PRKG2, HGFAC, KHDC1L, GIPR, USP46, QTRT1, FEM1B, CPLANE1, LAS1L, CPNE7,
RNF111, NMRK2, DNASE2B, PHAF1, DCAF4, RAB14, POT1, SETD3, CNNM3, TBC1D30, TSSK1B, OTOF, FOXJ3, ALLC, SPTBN5, ERBB3, OPA1, PLEKHO2, KCTD3, HESX1, SENP7, C1QL1, TTLL5, MTAP, ATP8B3,
RIOK3, GABRQ, MAPKBP1, MFAP1, TMEM147, CRYGB, SORCS3, SCYL3, EDC3, MTHFR, PACSIN3, RRS1, PEF1, KIAA1654, ANKRD11, CDKN2D, ZFP2, ARPC5, L3MBTL1, BRDT, SIRT5, TAF7L, SSX5, ITGAM, INSL6,
ZNF234, CLDN14, MAGEA6, BCORL1, TXNRD3, FAM184A, TSSC4, SLC37A1, GLP1R, PSPN, PRAMEF12, WRNIP1, CACNA1G, ADAM18, CUZD1, EDA, CDIP1, PDCD1, CROCC, ZNF221, PGK2, UBE2D2, CCNT2, DARS1, SNX17,
FTCD, ZNF675, ZNF550, HLA-DRB6, NLE1, SMCHD1, ZNF839, BRF1, PTBP2, NPBWR2, KLF17P1, CIZ1, AIRE, NKTR, ASGR1, NCOA1, ANO1, GABPA, FYN, MCF2L-AS1, WNT2B, TOX3, TAS2R3, RNLS, ZNF442,
CENPA, PPP4R4, CRNKL1, OBI1, LINS1, BCL2, ANKRD10, ZNF440, OSER1, CA10, FLRT1, NRF1, XYLB, FOXD3, RBM26, ZNF287, CDKL3, RIT2, RGS12, CATSPERG, STK4, NHLH2, CASP8AP2, EIF2B5, PRKAA2,
PHEX, UBA7, POU6F2, AK4, PITRM1, FFAR3, GPR25, ZNF8, ZNF280A, ZCCHC4, SLC6A11, DHX16, MCF2, RABGAP1, HNF1A, HGC6.3, ADAM8, IFIT3, OR1F2P, ETAA1, TBX19, ZFYVE26, ZNF510, ARHGAP35, ZNF335,
LOC441204, ASNSD1, GJA9, NPHP4, KLHL21, MPL, MRPS11, CDK5RAP1, AFG2B, ARL5A, FAM149A, EPCIP, RCVRN, NOVA1, BMP4, SPTLC2, HCG4, ZNF638, GPR63, PIK3R3, LST1, EMSY, MYH15, RAP1GAP, INPP5B,
SYNJ1, USP13, GPR135, FZD7, ZC3H7A, TRIM23, MSH4, ETV6, AGFG1, NOS3, KLHL35, CRIP1, CNOT4, CADM3, ADORA1, DYM, PLAAT1, PCDHB6, CHRNB3, PCDHGA9, TSC2, RPS2P45, NAT8, KCNA10, PHACTR1,
S100B, MXD1, BRCA1, FOXL1, SRSF7, NUCLEOLIN, PIWIL2, RBBP9, FAHD2A, KIAA0087, ZNF224, FAM53C, MAPK13, RAB3GAP1, DNAJA4, DGKI, ZXDC, CTAGE11P, TNPO2, NKRF, ZNF45, DNAH17, PGAP1, PHF20L1, PCNA,
CSTA, LPL, RNF17, MYO1F, LINC00260, IL9R, UTY, RUFY3, ADPRM, BTRC, TRAFD1, IBTK, BRAP, HELLS, ARL4C, GRIK5, KLHL28, VIPAS39, ADCYAP1R1, ZNF43, RP2, IGFBP3, DYRK3, FAM222B, ADAP2,
TUBA8, WDR25, AFF3, PDE9A, CAND1, SFRP5, KCNC3, SPG11, JRK, IRGC, RASSF1, CNTN2, H2BC11, NOP14-AS1, RPE65, C19orf73, TTC21B, NPC1L1, GOLGA5, CROCCP3, FAM106A, PKNOX2, POLR3K, ZFY, MROH7

Down-regulated or lower (300):
CTF1, YIPF5, MSL3, THSD4, CCNK, ALG13, DLG4, HMG20B, SMPD3, IL11, SCN2B, CDKL2, CARMIL1, ADARB1, KIR3DL3, PRKACG, ABCC8, PEA15, TRIP13, ACADVL, TGM2, KRT32, CARS1, HOXB9, CASC3,
GPBP1L1, FASLG, TAS2R8, GUSBP11, ITGB5, PER1, NOX5, STMN2, MTFR1, POLR2C, TMEM127, XAB2, CHST8, SOX5, ZBTB17, AOC4P, IL17A, UNC93B1, KIF4A, ADAMTS6, NF1, ANXA7, TCF3, DESI1, KCNMA1,
KEL, TBL3, ADAM19, LMCD1, HOXB3, SYNGR1, PFDN1, DOCK4, TAL1, SNU13, TMC7, CCN1, KIFC1, IQSEC2, TENT4A, C14orf132, LSM14A, NME7, EIF4EBP1, MYO1D, EPB41L2, INTS3, ELL2, DDX28, FAM89B,
TAOK2, PHF8, LARS2, GNG3, MCM9, SLC19A2, CAPN10, TFAM, CD151, ADAM20, DAPK2, SEMA4G, CSN1S1, DHFR, NUP160, SPTBN4, ZIC4, AKR1C3, GTSE1, CDK3, PTP4A1, CNGB3, RAB2A, TMED7, TRAIP,
PGAP3, GDPD2, RNFT2, COG4, GRK3, PSG1, LINC01565, EPYC, CRACDL, KIAA0319, ITGAE, ZMIZ1, KCNC4, ATG14, SRI, TAAR3P, CTRC, FAM204A, PRDX2, CTPS2, PIKFYVE, ANP32E, TMCC2, C6orf47, CRTAC1,
NHLH1, RND3, RAB6A, FAM66D, PRKRA, CD58, ZDHHC3, CBX5, PPIC, BLTP2, CLSTN3, ASIC2, MMP25, BCL9, SLC13A4, PPARD, CFAP410, PLOD3, MTMR8, KCNQ1DN, CDC20, LOC79999, ARNT2, ZNF35, FIS1,
DDX3X, MTSS2, DEFB126, MUL1, TMED9, MVP, C2CD5, CLSTN1, ASMT, ORAI2, YME1L1, DOLPP1, TOMM22, RBX1, ACP5, SPAG11B, EHBP1L1, PLEKHM2, POP1, IFNAR2, CSK, GRM4, BMP8B, MARCHF1, APBA3,
FOLR2, DHRS12, HAUS5, HTR1D, ZNRD2, LOC284244, SUCLA2, ATRX, GJA1, DGCR11, KIT, RNF126, TMEM80, SCN1B, IDS, AQP6, GTF2F1, GINS2, PTPRB, ZNF212, LGALS13, HCN2, TAS2R9, COG2, IBA57,
CAPN1, IREB2, CNGA1, NUDT7, RHOBTB1, HIF3A, FGF6, LAX1, NCLN, CPN1, SLC18A1, AKR1C4, SLC4A1, TOE1, TBC1D9, SP2, ACO2, PARVB, PSMD11, SYN3, ANOS1, SLC5A1, CRH, C5AR2, AURKAIP1,
PEG10, NPPA, GABRG3, CCT7, RRP15, TPRA1, KIAA0586, STAG1, CLCN5, SHBG, GCGR, TPMT, ALG12, HTR6, STX4, EIF2S1, KCNMB2, RPS6, CFTR, FAM186A, ATAD3A, TBX6, DIMT1, MEP1B, BMP6,
TBX5, CPA1, DNAH2, YJU2, ZNF76, MMP24, LOC100507164, KHDC4, RGS14, GPX5, DNAJB14, FOXE3, KEAP1, PEX5, TRIM46, SCGB2A1, ERC2-IT1, SDK2, OR3A1, GCAT, KHNYN, RPL5, RAB3A, RPL39, FCER2,
LOC729164, ACOT13, TBXAS1, SYT1, B3GAT1, PEX16, MRM3, NAP1L4, RAB13, AKAP7, DOHH, ZIC3, MCM3, DNA2, CALR, CCDC25, GADD45GIP1, HGSNAT, SUCLG2, FAM13A, CHMP2B, MRPS10, OGDH, HSPBP1, IGF1R

Gene set: NPY1R knockdown 96h HA1E
